# ursodeoxycholic acid_mus musculus_gpl8321_gse21266

Organism: Mus musculus (genes given as human orthologs)
Source: Harmonizome dataset GEO Signatures of Differentially Expressed Genes for Small Molecules
Set type: small molecule perturbation
Association: gene-small molecule associations by differential expression of gene following small molecule perturbation
Measurement: gene expression by microarray

Increased expression (45):
ABCB1, AHNAK, ARL4A, ATF3, BTG2, CA2, CA4, CCND2, CLDN8, CYP2C18, DMBT1, EGR1, FXYD4, H1-0, H1-2, H2BC4, H2BC9, H3-3B, IER2, IFIT1, IL18, ISG15, IVNS1ABP, JUN, KLF4,
KLF6, KRT18, LGALS9, NR4A1, NUPR1, PIGR, PMP22, RHOB, RSAD2, SLC20A1, SULT1A1, SYCN, TGM3, THBS1, TXNIP, UBC, WFDC2, XIST, ZFAND5, ZFP36

Decreased expression (83):
- ACTB (actin beta)
- AGR2 (anterior gradient 2, protein disulphide isomerase family member)
- ALDOA (aldolase, fructose-bisphosphate A)
- ANXA4 (annexin A4)
- AQP8 (aquaporin 8)
- ATP5ME (ATP synthase membrane subunit e)
- CALM1 (calmodulin 1)
- COX4I1 (cytochrome c oxidase subunit 4I1)
- COX6C (cytochrome c oxidase subunit 6C)
- CYC1 (cytochrome c1)
- CYCS (cytochrome c, somatic)
- DNAJA1 (DnaJ heat shock protein family (Hsp40) member A1)
- DYNLL1 (dynein light chain LC8-type 1)
- EIF1 (eukaryotic translation initiation factor 1)
- EIF4A1 (eukaryotic translation initiation factor 4A1)
- EIF5A (eukaryotic translation initiation factor 5A)
- ENO1 (enolase 1)
- GAPDH (glyceraldehyde-3-phosphate dehydrogenase)
- GPX2 (glutathione peroxidase 2)
- GSTA5 (glutathione S-transferase alpha 5)
- HIGD1A (HIG1 hypoxia inducible domain family member 1A)
- HNRNPAB (heterogeneous nuclear ribonucleoprotein A/B)
- HSP90AA1 (heat shock protein 90 alpha family class A member 1)
- HSP90AB1 (heat shock protein 90 alpha family class B member 1)
- HSP90B1 (heat shock protein 90 beta family member 1)
- HSPA1B (heat shock protein family A (Hsp70) member 1B)
- HSPA5 (heat shock protein family A (Hsp70) member 5)
- HSPA8 (heat shock protein family A (Hsp70) member 8)
- HSPD1 (heat shock protein family D (Hsp60) member 1)
- HSPH1 (heat shock protein family H (Hsp110) member 1)
- INSL5 (insulin like 5)
- KLK1 (kallikrein 1)
- KRT19 (keratin 19)
- LDHA (lactate dehydrogenase A)
- MANF (mesencephalic astrocyte derived neurotrophic factor)
- MDH1 (malate dehydrogenase 1)
- MDH2 (malate dehydrogenase 2)
- MGST1 (microsomal glutathione S-transferase 1)
- MIF (macrophage migration inhibitory factor)
- MRPL12 (mitochondrial ribosomal protein L12)
- MTMR11 (myotubularin related protein 11)
- NDUFA11 (NADH:ubiquinone oxidoreductase subunit A11)
- NME1 (NME/NM23 nucleoside diphosphate kinase 1)
- PFN1 (profilin 1)
- PGAM1 (phosphoglycerate mutase 1)
- PGK1 (phosphoglycerate kinase 1)
- PIGQ (phosphatidylinositol glycan anchor biosynthesis class Q)
- PRELID1 (PRELI domain containing 1)
- PSMB7 (proteasome 20S subunit beta 7)
- PSMC4 (proteasome 26S subunit, ATPase 4)
- PYY (peptide YY)
- REG4 (regenerating family member 4)
- RETNLB (resistin like beta)
- RPL10 (ribosomal protein L10)
- RPL13A (ribosomal protein L13a)
- RPL14 (ribosomal protein L14)
- RPL18 (ribosomal protein L18)
- RPL35 (ribosomal protein L35)
- RPL37 (ribosomal protein L37)
- RPL7 (ribosomal protein L7)
- RPS17 (ribosomal protein S17)
- RPS18 (ribosomal protein S18)
- RPS8 (ribosomal protein S8)
- S100A10 (S100 calcium binding protein A10)
- S100G (S100 calcium binding protein G)
- SAA2 (serum amyloid A2)
- SAMM50 (SAMM50 sorting and assembly machinery component)
- SCD (stearoyl-CoA desaturase)
- SCD5 (stearoyl-CoA desaturase 5)
- SELENOP (selenoprotein P)
- SLC25A5 (solute carrier family 25 member 5)
- SLPI (secretory leukocyte peptidase inhibitor)
- SPINK1 (serine peptidase inhibitor Kazal type 1)
- STT3A (STT3 oligosaccharyltransferase complex catalytic subunit A)
- TFRC (transferrin receptor)
- TMA7 (translation machinery associated 7 homolog)
- TMIGD1 (transmembrane and immunoglobulin domain containing 1)
- TMSB10 (thymosin beta 10)
- TPI1 (triosephosphate isomerase 1)
- UQCRH (ubiquinol-cytochrome c reductase hinge protein)
- YBX3 (Y-box binding protein 3)
- ZG16 (zymogen granule protein 16)
- ZNF526 (zinc finger protein 526)

Study: GSE21266
Link: http://www.ncbi.nlm.nih.gov/geo/query/acc.cgi?acc=GSE21266
